Organism: Homo sapiens
Source: Harmonizome dataset NIBR DRUG-seq U2OS MoA Box Gene Expression Profiles
Set type: drug perturbation
Association: gene-drug perturbation associations by differential expression of gene following drug perturbation
Measurement: gene expression by RNA-seq

Increased expression (7):
- TIMM8B (translocase of inner mitochondrial membrane 8 homolog B)
- RPS18 (ribosomal protein S18)
- MYL2 (myosin light chain 2)
- RPLP2 (ribosomal protein lateral stalk subunit P2)
- MRPL52 (mitochondrial ribosomal protein L52)
- MYL6 (myosin light chain 6)
- LGALS1 (galectin 1)

Gene list: AB-06-KB32_0.1uM
Dose=0.1uM (Novartis)
